Organism: Homo sapiens
Source: Harmonizome dataset DeepCoverMOA Drug Mechanisms of Action
Set type: drug perturbation
Association: gene-small molecule associations by differential expression of gene following small molecule perturbation
Measurement: protein expression by mass spectrometry

High expression (100):
- ZSCAN32 (zinc finger and SCAN domain containing 32)
- MED22 (mediator complex subunit 22)
- ZNF160 (zinc finger protein 160)
- TTLL4 (tubulin tyrosine ligase like 4)
- B9D1 (B9 domain containing 1)
- SGSH (N-sulfoglucosamine sulfohydrolase)
- RNF185 (ring finger protein 185)
- NFKBIE (NFKB inhibitor epsilon)
- USP27X (ubiquitin specific peptidase 27 X-linked)
- CNTLN (centlein)
- LYSMD3 (LysM domain containing 3)
- UBL3 (ubiquitin like 3)
- TMEM184A (transmembrane protein 184A)
- CD82 (CD82 molecule)
- STARD3 (StAR related lipid transfer domain containing 3)
- RAB36 (RAB36, member RAS oncogene family)
- ABHD17A (abhydrolase domain containing 17A, depalmitoylase)
- UNC5B (unc-5 netrin receptor B)
- BPTF (bromodomain PHD finger transcription factor)
- CCNDBP1 (cyclin D1 binding protein 1)
- BSN (bassoon presynaptic cytomatrix protein)
- RIMOC1 (RAB7A interacting MON1-CCZ1 complex subunit 1)
- ATP6V0D1 (ATPase H+ transporting V0 subunit d1)
- VMA21 (vacuolar ATPase assembly factor VMA21)
- SLC27A3 (solute carrier family 27 member 3)
- MIF4GD (MIF4G domain containing)
- ZBTB41 (zinc finger and BTB domain containing 41)
- HERPUD1 (homocysteine inducible ER protein with ubiquitin like domain 1)
- BORCS5 (BLOC-1 related complex subunit 5)
- UBE2G2 (ubiquitin conjugating enzyme E2 G2)
- KMT2B (lysine methyltransferase 2B)
- ABCC9 (ATP binding cassette subfamily C member 9)
- CEP70 (centrosomal protein 70)
- PLPP2 (phospholipid phosphatase 2)
- SOCS2 (suppressor of cytokine signaling 2)
- ZNRF1 (zinc and ring finger 1)
- LIG4 (DNA ligase 4)
- COPS4 (COP9 signalosome subunit 4)
- PLD6 (phospholipase D family member 6)
- COX19 (cytochrome c oxidase assembly factor COX19)
- MID2 (midline 2)
- HMBOX1 (homeobox containing 1)
- ZNF3 (zinc finger protein 3)
- AARS1 (alanyl-tRNA synthetase 1)
- ERCC6L2 (ERCC excision repair 6 like 2)
- ISCA2 (iron-sulfur cluster assembly 2)
- GPATCH4 (G-patch domain containing 4 (gene/pseudogene))
- NDUFS8 (NADH:ubiquinone oxidoreductase core subunit S8)
- MIS12 (MIS12 kinetochore complex component)
- HAUS4 (HAUS augmin like complex subunit 4)
- CPEB2 (cytoplasmic polyadenylation element binding protein 2)
- RGPD8 (RANBP2 like and GRIP domain containing 8)
- ADGRF1 (adhesion G protein-coupled receptor F1)
- SYN2 (synapsin II)
- NAP1L1 (nucleosome assembly protein 1 like 1)
- CASZ1 (castor zinc finger 1)
- ACY1 (aminoacylase 1)
- COPZ1 (coat protein complex I subunit zeta 1)
- SPHK2 (sphingosine kinase 2)
- HSH2D (hematopoietic SH2 domain containing)
- BCL7B (BAF chromatin remodeling complex subunit BCL7B)
- MRPL52 (mitochondrial ribosomal protein L52)
- GAS2L1 (growth arrest specific 2 like 1)
- PIP (prolactin induced protein)
- MCPH1 (microcephalin 1)
- F2RL1 (F2R like trypsin receptor 1)
- GTF2IRD1 (GTF2I repeat domain containing 1)
- ABCB4 (ATP binding cassette subfamily B member 4)
- ALG14 (ALG14 UDP-N-acetylglucosaminyltransferase subunit)
- WWC2 (WW and C2 domain containing 2)
- MTX2 (metaxin 2)
- ZNF711 (ZFX family zinc finger ZNF711)
- RGN (regucalcin)
- GINS2 (GINS complex subunit 2)
- SHFL (shiftless antiviral inhibitor of ribosomal frameshifting)
- TCP11L1 (t-complex 11 like 1)
- TRAPPC3 (trafficking protein particle complex subunit 3)
- SP100 (SP100 nuclear body protein)
- AMPD1 (adenosine monophosphate deaminase 1)
- COXFA4 (cytochrome c oxidase associated subunit FA4)
- BMP8A (bone morphogenetic protein 8a)
- HAUS7 (HAUS augmin like complex subunit 7)
- RGS19 (regulator of G protein signaling 19)
- NUTF2 (nuclear transport factor 2)
- NFYA (nuclear transcription factor Y subunit alpha)
- EIF3K (eukaryotic translation initiation factor 3 subunit K)
- SF3B5 (splicing factor 3b subunit 5)
- AP3S1 (adaptor related protein complex 3 subunit sigma 1)
- TMEM41A (transmembrane protein 41A)
- RARA (retinoic acid receptor alpha)
- CDA (cytidine deaminase)
- DESI1 (desumoylating isopeptidase 1)
- ECI1 (enoyl-CoA delta isomerase 1)
- HIKESHI (heat shock protein nuclear import factor hikeshi)
- FAM120C (family with sequence similarity 120 member C)
- CELSR1 (cadherin EGF LAG seven-pass G-type receptor 1)
- FBXO46 (F-box protein 46)
- ADM (adrenomedullin)
- CBX7 (chromobox 7)
- GALNS (galactosamine (N-acetyl)-6-sulfatase)

Low expression (99):
- AKAP6 (A-kinase anchoring protein 6)
- MT1F (metallothionein 1F)
- EPDR1 (ependymin related 1)
- C5 (complement C5)
- FHIT (fragile histidine triad diadenosine triphosphatase)
- GREB1 (growth regulating estrogen receptor binding 1)
- PPM1L (protein phosphatase, Mg2+/Mn2+ dependent 1L)
- MAX (MYC associated transcriptional regulator X)
- ZNF689 (zinc finger protein 689)
- C1orf52 (chromosome 1 open reading frame 52)
- CYP24A1 (cytochrome P450 family 24 subfamily A member 1)
- LYST (lysosomal trafficking regulator)
- ZNF518A (zinc finger protein 518A)
- JPT2 (Jupiter microtubule associated homolog 2)
- SRSF9 (serine and arginine rich splicing factor 9)
- ZNF444 (zinc finger protein 444)
- FGG (fibrinogen gamma chain)
- SOAT1 (sterol O-acyltransferase 1)
- ATG4A (autophagy related 4A cysteine peptidase)
- RFX7 (regulatory factor X7)
- LAP3 (leucine aminopeptidase 3)
- MT2A (metallothionein 2A)
- CEP120 (centrosomal protein 120)
- ZNF33A (zinc finger protein 33A)
- PITHD1 (PITH domain containing 1)
- NRP1 (neuropilin 1)
- FGB (fibrinogen beta chain)
- FGA (fibrinogen alpha chain)
- C4BPA (complement component 4 binding protein alpha)
- MSLN (mesothelin)
- C14orf119 (chromosome 14 open reading frame 119)
- NAIF1 (nuclear apoptosis inducing factor 1)
- MT1E (metallothionein 1E)
- AUNIP (aurora kinase A and ninein interacting protein)
- MED19 (mediator complex subunit 19)
- IFT70B (intraflagellar transport 70B)
- MCOLN1 (mucolipin TRP cation channel 1)
- KIAA1191 (KIAA1191)
- XBP1 (X-box binding protein 1)
- SOS2 (SOS Ras/Rho guanine nucleotide exchange factor 2)
- PRKCH (protein kinase C eta)
- SLF1 (SMC5/6 complex localization factor 1)
- MCTP2 (multiple C2 and transmembrane domain containing 2)
- ZGRF1 (zinc finger GRF-type containing 1)
- SMPD1 (sphingomyelin phosphodiesterase 1)
- IKBKG (inhibitor of nuclear factor kappa B kinase regulatory subunit gamma)
- TBCA (tubulin folding cofactor A)
- CHKB (choline kinase beta)
- PPARD (peroxisome proliferator activated receptor delta)
- ZBED2 (zinc finger BED-type containing 2)
- PPP2R5C (protein phosphatase 2 regulatory subunit B'gamma)
- NOPCHAP1 (NOP protein chaperone 1)
- LRP10 (LDL receptor related protein 10)
- NNT (nicotinamide nucleotide transhydrogenase)
- ENO1 (enolase 1)
- DNPEP (aspartyl aminopeptidase)
- PLSCR3 (phospholipid scramblase 3)
- MT1L (metallothionein 1L (pseudogene))
- HSP90AA4P (heat shock protein 90 alpha family class A member 4, pseudogene)
- HPX (hemopexin)
- SUPT3H (SPT3 homolog, SAGA and STAGA complex component)
- CEP44 (centrosomal protein 44)
- S100A10 (S100 calcium binding protein A10)
- MT1X (metallothionein 1X)
- BBS10 (Bardet-Biedl syndrome 10)
- DGCR2 (DiGeorge syndrome critical region gene 2)
- PLK4 (polo like kinase 4)
- TOX2 (TOX high mobility group box family member 2)
- CFAP418 (cilia and flagella associated protein 418)
- ISY1 (ISY1 spliceosome associated protein)
- SLC35F6 (solute carrier family 35 member F6)
- NHLRC3 (NHL repeat containing 3)
- GPATCH2L (G-patch domain containing 2 like)
- FAN1 (FANCD2 and FANCI associated nuclease 1)
- ATP9B (ATPase phospholipid transporting 9B)
- C1orf198 (chromosome 1 open reading frame 198)
- LAMA5 (laminin subunit alpha 5)
- RAMAC (RNA guanine-7 methyltransferase activating subunit)
- PRDX4 (peroxiredoxin 4)
- PPP1R11 (protein phosphatase 1 regulatory inhibitor subunit 11)
- TFAP4 (transcription factor AP-4)
- BAG4 (BAG cochaperone 4)
- THSD4 (thrombospondin type 1 domain containing 4)
- IGFBP6 (insulin like growth factor binding protein 6)
- ADAT2 (adenosine deaminase tRNA specific 2)
- ZNF100 (zinc finger protein 100)
- BNIP2 (BCL2 interacting protein 2)
- OSBPL7 (oxysterol binding protein like 7)
- CDK11A (cyclin dependent kinase 11A)
- FSIP2 (fibrous sheath interacting protein 2)
- DDX60L (DExD/H-box 60 like)
- ZNF740 (zinc finger protein 740)
- TMEM94 (transmembrane protein 94)
- NAGPA (N-acetylglucosamine-1-phosphodiester alpha-N-acetylglucosaminidase)
- ABCC10 (ATP binding cassette subfamily C member 10)
- GNAZ (G protein subunit alpha z)
- CD55 (CD55 molecule (Cromer blood group))
- DNAL4 (dynein axonemal light chain 4)
- FOSL1 (FOS like 1, AP-1 transcription factor subunit)

Gene set: SR 142948
Link: https://pubchem.ncbi.nlm.nih.gov/compound/5311451
